CRCGN013_HEPG2_24H:E03
Homo sapiens, Harmonizome dataset Carcinogenome Chemical Perturbation Carcinogenicity Signatures

d-mannitol 10.05 um perturbation at 24 h in HEPG2 (Carcinogenome)

Set type: small molecule perturbation
Association: gene-small molecule perturbation associations by differential expression of gene following small molecule perturbation
Measurement: gene expression by L1000 assay

Increased expression (30):
- PPARG (peroxisome proliferator activated receptor gamma)
- CBR3 (carbonyl reductase 3)
- UBQLN2 (ubiquilin 2)
- NUDT9 (nudix hydrolase 9)
- CHN1 (chimerin 1)
- ATP11B (ATPase phospholipid transporting 11B (putative))
- SSBP2 (single stranded DNA binding protein 2)
- AMDHD2 (amidohydrolase domain containing 2)
- BPHL (biphenyl hydrolase like)
- CIAO3 (cytosolic iron-sulfur assembly component 3)
- JADE2 (jade family PHD finger 2)
- EVL (Enah/Vasp-like)
- MLLT11 (MLLT11 transcription factor 7 cofactor)
- ADGRE5 (adhesion G protein-coupled receptor E5)
- GATA3 (GATA binding protein 3)
- IKZF1 (IKAROS family zinc finger 1)
- GPER1 (G protein-coupled estrogen receptor 1)
- ZFP36 (ZFP36 zinc finger CCCH-type)
- RPP38 (ribonuclease P/MRP subunit p38)
- CCL2 (C-C motif chemokine ligand 2)
- EGF (epidermal growth factor)
- RAB11FIP1 (RAB11 family interacting protein 1)
- GPATCH8 (G-patch domain containing 8)
- CASP10 (caspase 10)
- CYCS (cytochrome c, somatic)
- CARMIL1 (capping protein regulator and myosin 1 linker 1)
- RRAGA (Ras related GTP binding A)
- PECR (peroxisomal trans-2-enoyl-CoA reductase)
- PACSIN3 (protein kinase C and casein kinase substrate in neurons 3)
- PGPEP1 (pyroglutamyl-peptidase I)

Decreased expression (17):
- DERA (deoxyribose-phosphate aldolase)
- CCNB2 (cyclin B2)
- SLC7A5 (solute carrier family 7 member 5)
- IARS2 (isoleucyl-tRNA synthetase 2, mitochondrial)
- CDC20 (cell division cycle 20)
- ITFG1 (integrin alpha FG-GAP repeat containing 1)
- CD320 (CD320 molecule)
- LDHD (lactate dehydrogenase D)
- PPP2R5E (protein phosphatase 2 regulatory subunit B'epsilon)
- LAP3 (leucine aminopeptidase 3)
- HERPUD1 (homocysteine inducible ER protein with ubiquitin like domain 1)
- PDZD2 (PDZ domain containing 2)
- VAT1 (vesicle amine transport 1)
- HLA-DMA (major histocompatibility complex, class II, DM alpha)
- TXNRD1 (thioredoxin reductase 1)
- OXA1L (OXA1L mitochondrial inner membrane insertase)
- DNAJA3 (DnaJ heat shock protein family (Hsp40) member A3)
